Organism: Homo sapiens
Source: Enrichr library RNAseq Automatic GEO Signatures Human
Set type: genes differentially expressed between conditions of a GEO RNA-seq study

Up-regulated or higher (250):
AAK1, ABCA1, ABCA7, ABHD17C, ABLIM2, AC073621.2, ACP5, ADAM19, ADAMTS1, ADAMTS4, ADAMTS9, ADAMTSL4, AGTRAP, AKAP6, AL135787.1, ANGPTL2, ANKEF1, ANKRD28, ANKRD55, APOL1, APOL6, ARID5A, ARRDC3, ATP11A, ATP11C,
ATP8B4, B4GALT5, BAALC, BACE2, BATF3, BCL3, BMX, BZW2, C1QTNF6, C1RL, C2CD4A, C3orf36, CACHD1, CALCRL, CAMK2D, CARD16, CARHSP1, CASP1, CASP4, CCDC74A, CCL15-CCL14, CCL2, CCNO, CD14, CD47,
CD55, CEACAM1, CEBPD, CEMIP2, CFB, CHID1, CHSY1, CIMAP1B, CISH, CLCA2, CLIC2, CMAHP, CNN3, CNTNAP1, CPT1C, CREG1, CRISPLD2, CRP, CTSL, CXCL16, CXCL2, CYBC1, DCUN1D3, DEPP1, DHRS13,
DLL4, DNAJC6, DPP7, DTX3L, DYSF, EDEM2, EFNB1, ENGASE, EPAS1, EPHX1, ERG, ETS1, ETS2, EXOC3L1, FAM110D, FAM167B, FAM171B, FAP, FAS, FCGR2A, FLT4, FNIP2, FRMD3, GDF11, GIPC2,
GLDC, GOLM1, GPAT3, GPR153, GPR162, GRAMD1B, HGF, HIF1A, HLA-B, HLA-C, HS2ST1, ICAM5, ID1, IFI16, IFITM2, IFITM3, IFT43, IL15RA, IL18BP, IL6, IL6R, IL6ST, INPP4B, IRF2BPL, ITGB3,
ITM2B, ITPKC, JAK3, KCNMB4, KIF21B, KIF26B, KLRK1, LACTB2, LAPTM4B, LIPG, LRG1, LRRC32, LY96, LYRM1, MAN1A1, MAN1C1, MAP3K8, MCUB, MEF2C, MIDN, MMD, MRTFB, MSX1, MYD88, MYO18A,
MYO1E, NABP1, NAMPT, NBL1, NLGN2, NNMT, NPAS2, NPC1, NR5A2, NRCAM, NUDT16, OAF, OAS2, OSMR, P2RY6, PARP9, PCYOX1L, PDE7B, PDGFRA, PDPN, PFKFB3, PGS1, PHEX, PIK3C2A, PIK3R1,
PIP4K2A, PITPNM2, PKD1L1, PKIB, PLEKHF1, PLPP3, PLSCR1, PNKD, PNP, PROS1, PROSER2, PRUNE2, PTGR1, PTPRU, RAPGEF4, RASD1, RASSF4, RCN1, RCN1P2, RFX8, RGS3, RGS5, RND1, RP11-407N17.3, RPGR,
SBNO2, SDC1, SEL1L3, SEMA7A, SERPINB13, SERPINB3, SERPINB4, SERPINB9, SH3TC1, SIX1, SLC10A6, SLC12A7, SLC16A14, SLC2A3, SLC2A9, SLCO2A1, SMAD9, SNAI1, SOCS2, SOCS3, SOD2, SP110, SPRED3, SRPX, ST3GAL6,
STAT3, STOM, STRIP2, SULF2, SULT1B1, SYT9, TAMALIN, TENT5C, TIMP1, TLE3, TMEM132A, TMEM231, TMEM255B, TMEM70, TNFRSF1A, TRAPPC6A, TSPAN15, TXLNB, UBE2L6, VAMP5, VWA8, YBX3, ZDHHC24, ZFYVE28, ZNF516

Down-regulated or lower (250):
ARHGAP29, EPHB2, PLEKHG4, E2F7, LGR4, SYT14, PAG1, S1PR3, LCAT, TGFB2, THRB, SLC43A3, TMCC3, SERTAD4, GALNT10, GJC2, RGP1, CH507-42P11.8, KCTD16, EXTL2, CDC42EP3, EMP3, PTPN21, PDE1C, TRNP1,
BCL9L, GLRB, TFE3, SMTN, BDNF, VSIR, PTPRJ, TRIM6, NEXN, ZNF469, FGD4, MYBL1, SLC36A1, RNF152, GNG12, BOK, SDC3, MTMR10, TNFSF18, WDFY3, GADD45B, CRYBG1, MYO7B, PXDC1, EPHA2,
PAWR, MIER2, LRRC2, FLVCR2, PHLPP1, TM7SF3, SACK1G, LRRC17, DOCK10, NALCN, PDGFC, FZD4, RP11-1070B7.1, TNFSF15, JUP, OLFML3, SLC44A1, GPRC5B, TNS1, RPL39L, CABLES1, HHAT, FOXN3, MN1, SH3RF2,
ANXA3, KNSTRN, DCBLD2, STK40, MYO10, KIRREL1, FILIP1L, POU2F2, DOCK5, ANKRD33B, MAOA, ADRA1B, EHD1, INPP1, LPIN2, SPRY2, ZNF703, CARD11, SYTL4, PTGER4, EXT1, RNF24, GLCE, DAAM2, MYEF2,
KCNMA1, FJX1, AXL, WASF3, PRC1, TGFB1I1, FOXS1, ROR1, NECTIN3, B3GALT2, MTCL1, DIAPH3, APPL2, CRIM1, TAGLN, NR3C2, WRN, PLXNA2, EVA1A, ANLN, TNS3, DMRTA1, KSR2, AKR1C1, RBMS3,
EXOC6, PLCB2, SEMA3C, HDGF, VCL, RALGPS2, HTR1D, CTC1, RMND5B, TACSTD2, VASP, LRIG1, FZD2, ADGRG6, PRR15, AJUBA, PERP, CXCL8, NET1, GALNT7, SVIP, SLC35F2, DKK1, WNK4, CLDN1,
CKAP2, EZR, ACER3, GLIPR1, AGMO, CXCL1, IRS1, CREB3L2, MYL9, NYNRIN, ASAP2, CRACDL, EVC, BTBD19, PAPPA, APBA1, THOC6, DDAH1, TUFT1, MICAL2, TJP2, ERCC6, DSEL, TBX1, HIF3A,
NEGR1, ITSN1, SIK1, SIPA1L3, GPR39, DAG1, PFKP, NSD2, CDKN2B, FLNA, RP11-540D14.8, B3GNT5, CALD1, SEMA3B, KCTD12, CPPED1, SPDL1, SLC26A2, HYAL1, NOTCH4, ZBTB18, LIMA1, ITGA10, APBB2, EPHA5,
ARHGEF28, RACGAP1, ARL4C, ALCAM, SLC12A4, MAP4K2, RND3, CCDC68, TPM1, OPA3, ZEB2, CYTH3, INSIG2, TNFRSF12A, ATP1B1, SMURF2, GLS, TACC1, IL32, STK17A, FBLN5, NTSR1, MFNG, CPED1, TRIM16,
CD274, ENC1, STC2, MAPRE2, KAT2B, CCDC9B, CNR1, LRRC37A16P, RRAGA, MLPH, HYAL3, FAT1, ZNF702P, ILK, EGFR, MARCHF4, RARA, ECM1, PPP1R13L, TBX18, TBL1X, MYH9, SC5D, ARHGAP18, BNC1

Gene list: Systems Kshv Reliance Peroxisome GSE84237 1
Study: GSE84237
